Organism: Homo sapiens
Source: CM4AI KOLF21J CRISPRi Gene Perturbation Atlas, Harmonizome

Up-regulated genes (274):
ABHD10, ABO, ACP4, AHRR, AIFM2, AKR1C8, ALG12, AMBP, ANKRD65, AP3B1, AQP5, ARHGAP35, ARMH2, ASB10, BHMT, C11orf86, C11orf96, C15orf62, C19orf53, C1QL3, CAPN9, CASQ2, CBLIF, CCDC194, CCNI2,
CD177, CD226, CD28, CD34, CDK20, CELA2A, CELA2B, CER1, CES4A, CFAP141, CFAP69, CHCHD1, CHRM4, CIMAP1D, CIMIP3, CMPK2, CNTFR, COL15A1, COPS8, COX18, CPA2, CRY2, CYBA, CYP2A6, DAAM2,
DLC1, DLK2, DLX3, DNASE1L2, DOK7, DRICH1, DSG3, DUSP4, EBF2, ECM1, EFR3B, EIF3CL, ENKD1, ENTPD6, ERAP2, ERVFRD-1, EVI2A, FAM107A, FAM222A, FAM3D, FBP1, FBXL22, FBXW11, FETUB, FGF21,
FHL5, FIBIN, FLI1, FLRT3, FUT3, FZD1, G0S2, GAL3ST2, GAS2, GDF6, GEMIN5, GGCX, GJB5, GLIPR1L2, GNAT2, GPR151, GPR52, GRAMD2A, GRM6, GSG1L, GUCY1A1, H2BW2, HAL, HAMP, HARBI1,
HBA2, HIGD1C, HSD3B7, HSPB9, HTD2, HTR6, IGFL3, IGIP, IGSF9, IL10RA, IL11RA, IL17B, IL17REL, IL18, IMPG1, IQCF1, IRF7, IRX3, ITGAL, KCNE1, KCNV1, KLHDC1, KLK5, KLRF1, LAMB4,
LHX1, LIG1, LIME1, LOXHD1, LOXL4, LTF, LYL1, MAGEA2, MARK4, MBOAT4, MEIS1, MIIP, MINDY4B, MMP3, MOSPD2, MTA1, MUC16, MUC22, MYH6, MYLK4, MYOC, MYZAP, NAT16, NECTIN4, NEK6,
NMNAT2, NOTCH4, NRROS, NT5C1B, NXPE1, NYX, OCA2, OPALIN, OR10A3, OR2AT4, OR52A5, OR56A4, OVCH1, OXT, P2RY13, PCDHA3, PCDHGB4, PDIA5, PDZRN4, PHF14, PIGH, PIH1D2, PIK3C2G, PKP1, PLCH2,
PLCZ1, POSTN, POTEI, POU5F2, PPP1R10, PROC, PRPF6, PRR15L, PRSS38, PRSS51, PSORS1C2, PTGER2, PTGER3, PTPN1, QDPR, RAB41, RAG2, RASGRP1, RGPD6, RGS8, RPL35A, S100Z, SAMD11, SCARB1, SEMA3G,
SEMA5B, SERINC4, SERTAD4, SFTPB, SIGLEC15, SLC22A1, SLC25A45, SLC28A2, SLC2A2, SLC35G5, SLC39A12, SLC45A2, SLC5A9, SLC6A4, SMIM23, SMIM35, SMIM45, SPACA5, SPATA3, SPC25, SRL, SRP9, ST6GALNAC4, STAR, STMND1,
SYTL5, TAFA5, TAOK3, TAS2R41, TAS2R5, TBC1D10C, TBC1D2B, TCF7, TEX26, TFAP2A, TFF2, TGFB1, TGIF1, TMC3, TMEM109, TMEM156, TMEM176B, TMEM191C, TMEM204, TMEM260, TMEM86A, TMEM86B, TNFRSF10C, TNFSF10, TNFSF13,
TNIK, TNNI1, TPRA1, TRPC5OS, TRPM2, TSGA10IP, TSKS, TSSK1B, TTLL13, UBE2L5, UBQLNL, UGT2A1, UNC45B, VIT, VSTM5, WDPCP, WFDC10A, WNK3, WNK4, XRN1, ZNF492, ZNF541, ZSCAN2, ZZEF1

Silenced gene: ZNF804A
